Organism: Homo sapiens
Source: Harmonizome dataset CMAP Signatures of Differentially Expressed Genes for Small Molecules
Set type: small molecule perturbation
Association: gene-small molecule associations by differential expression of gene following small molecule perturbation
Measurement: gene expression by microarray

Increased expression (99):
- ABCF2 (ATP binding cassette subfamily F member 2)
- ALOX5 (arachidonate 5-lipoxygenase)
- ALPG (alkaline phosphatase, germ cell)
- AOC3 (amine oxidase copper containing 3)
- ARHGAP28 (Rho GTPase activating protein 28)
- ATXN7L1 (ataxin 7 like 1)
- C1QTNF3 (C1q and TNF related 3)
- C2CD2L (C2CD2 like)
- CABP2 (calcium binding protein 2)
- CADM3 (cell adhesion molecule 3)
- CALML3 (calmodulin like 3)
- CCDC186 (coiled-coil domain containing 186)
- CCDC198 (coiled-coil domain containing 198)
- CDKAL1 (CDKAL1 threonylcarbamoyladenosine tRNA methylthiotransferase)
- CELP (carboxyl ester lipase pseudogene)
- CFAP68 (cilia and flagella associated protein 68)
- CLCN7 (Cl-/H+ antiporter 7)
- CLUL1 (clusterin like 1)
- CST4 (cystatin S)
- CSTF3 (cleavage stimulation factor subunit 3)
- CTAG2 (cancer/testis antigen 2)
- CTNND2 (catenin delta 2)
- DEFB4A (defensin beta 4A)
- DMP1 (dentin matrix acidic phosphoprotein 1)
- DNAAF1 (dynein axonemal assembly factor 1)
- DTNB (dystrobrevin beta)
- EPYC (epiphycan)
- EYA3 (EYA transcriptional coactivator and phosphatase 3)
- FGFR4 (fibroblast growth factor receptor 4)
- FILIP1L (filamin A interacting protein 1 like)
- FLT4 (fms related receptor tyrosine kinase 4)
- GAS7 (growth arrest specific 7)
- HAP1 (huntingtin associated protein 1)
- HBS1L (HBS1 like translational GTPase)
- HNRNPD (heterogeneous nuclear ribonucleoprotein D)
- HPCA (hippocalcin)
- HS6ST1 (heparan sulfate 6-O-sulfotransferase 1)
- HTR1B (5-hydroxytryptamine receptor 1B)
- HTR7P1 (5-hydroxytryptamine receptor 7 pseudogene 1)
- HYAL1 (hyaluronidase 1)
- IGHA1 (immunoglobulin heavy constant alpha 1)
- IL1RN (interleukin 1 receptor antagonist)
- JHY (junctional cadherin complex regulator)
- KCNAB1 (potassium voltage-gated channel subfamily A regulatory beta subunit 1)
- KRT7 (keratin 7)
- LEFTY1 (left-right determination factor 1)
- LILRB3 (leukocyte immunoglobulin like receptor B3)
- LOC157562
- MDM2 (MDM2 proto-oncogene)
- MTMR3 (myotubularin related protein 3)
- MYL4 (myosin light chain 4)
- N4BP2L1 (NEDD4 binding protein 2 like 1)
- N4BP2L2 (NEDD4 binding protein 2 like 2)
- NDUFB7 (NADH:ubiquinone oxidoreductase subunit B7)
- NEK9 (NIMA related kinase 9)
- NFKBIB (NFKB inhibitor beta)
- NOTCH3 (notch receptor 3)
- NUP88 (nucleoporin 88)
- OPRPN (opiorphin prepropeptide)
- PAQR6 (progestin and adipoQ receptor family member 6)
- PDGFRA (platelet derived growth factor receptor alpha)
- PHF24 (PHD finger protein 24)
- PLEKHG3 (pleckstrin homology and RhoGEF domain containing G3)
- POPDC2 (popeye domain cAMP effector 2)
- POU6F2 (POU class 6 homeobox 2)
- PRDM14 (PR/SET domain 14)
- PRM2 (protamine 2)
- PRX (periaxin)
- PTGER3 (prostaglandin E receptor 3)
- RAB6A (RAB6A, member RAS oncogene family)
- RAPGEFL1 (Rap guanine nucleotide exchange factor like 1)
- RGS5 (regulator of G protein signaling 5)
- SCN10A (sodium voltage-gated channel alpha subunit 10)
- SELL (selectin L)
- SEMA3D (semaphorin 3D)
- SFI1 (SFI1 centrin binding protein)
- SGCD (sarcoglycan delta)
- SHANK1 (SH3 and multiple ankyrin repeat domains 1)
- SLC16A3 (solute carrier family 16 member 3)
- SLC1A7 (solute carrier family 1 member 7)
- SLC30A1 (solute carrier family 30 member 1)
- SLC30A5 (solute carrier family 30 member 5)
- SLCO2A1 (solute carrier organic anion transporter family member 2A1)
- SOX30 (SRY-box transcription factor 30)
- SPINK5 (serine peptidase inhibitor Kazal type 5)
- SUPT20H (SPT20 homolog, SAGA complex component)
- TAAR5 (trace amine associated receptor 5)
- TASL (TLR adaptor interacting with endolysosomal SLC15A4)
- TCL6 (T cell leukemia/lymphoma 6)
- TCP10L (t-complex 10 like)
- TEF (TEF transcription factor, PAR bZIP family member)
- TINAGL1 (tubulointerstitial nephritis antigen like 1)
- TRIO (trio Rho guanine nucleotide exchange factor)
- UBA7 (ubiquitin like modifier activating enzyme 7)
- WDR59 (WD repeat domain 59)
- ZNF268 (zinc finger protein 268)
- ZNF44 (zinc finger protein 44)
- ZNF639 (zinc finger protein 639)
- ZRSR2P1 (ZRSR2 pseudogene 1)

Decreased expression (99):
- CD83 (CD83 molecule)
- PDZD2 (PDZ domain containing 2)
- ZNF365 (zinc finger protein 365)
- RHOBTB1 (Rho related BTB domain containing 1)
- SMPDL3A (sphingomyelin phosphodiesterase acid like 3A)
- SEC61A2 (SEC61 translocon subunit alpha 2)
- EOGT (EGF domain specific O-linked N-acetylglucosamine transferase)
- CLASP1 (cytoplasmic linker associated protein 1)
- MITF (melanocyte inducing transcription factor)
- ZNF248 (zinc finger protein 248)
- C1QTNF1 (C1q and TNF related 1)
- HLX (H2.0 like homeobox)
- ZNF408 (zinc finger protein 408)
- GCH1 (GTP cyclohydrolase 1)
- OPA3 (outer mitochondrial membrane lipid metabolism regulator OPA3)
- SGMS1 (sphingomyelin synthase 1)
- NDRG4 (NDRG family member 4)
- MTMR11 (myotubularin related protein 11)
- CDC37L1 (cell division cycle 37 like 1, HSP90 cochaperone)
- GEM (GTP binding protein overexpressed in skeletal muscle)
- PIAS3 (protein inhibitor of activated STAT 3)
- NDUFAF1 (NADH:ubiquinone oxidoreductase complex assembly factor 1)
- GRAMD2B (GRAM domain containing 2B)
- ARMCX5 (armadillo repeat containing X-linked 5)
- GJC1 (gap junction protein gamma 1)
- STAC (SH3 and cysteine rich domain)
- RBL1 (RB transcriptional corepressor like 1)
- ERCC2 (ERCC excision repair 2, TFIIH core complex helicase subunit)
- KCTD7 (potassium channel tetramerization domain containing 7)
- TBC1D19 (TBC1 domain family member 19)
- EFNA3 (ephrin A3)
- POLA2 (DNA polymerase alpha 2, accessory subunit)
- CTAGE9 (CTAGE family member 9)
- POLR3D (RNA polymerase III subunit D)
- SPC25 (SPC25 component of NDC80 kinetochore complex)
- ODR4 (odr-4 GPCR localization factor homolog)
- BBS7 (Bardet-Biedl syndrome 7)
- AZI2 (5-azacytidine induced 2)
- KIF15 (kinesin family member 15)
- SLC46A3 (solute carrier family 46 member 3)
- KMT5A (lysine methyltransferase 5A)
- ZNF165 (zinc finger protein 165)
- MEIS1 (Meis homeobox 1)
- PPP4R3B (protein phosphatase 4 regulatory subunit 3B)
- CUTC (cutC copper transporter)
- CRYBB2P1 (crystallin beta B2 pseudogene 1)
- NEDD4 (NEDD4 E3 ubiquitin protein ligase)
- PTX3 (pentraxin 3)
- RGL1 (ral guanine nucleotide dissociation stimulator like 1)
- CEMIP2 (cell migration inducing hyaluronidase 2)
- TNKS2 (tankyrase 2)
- ZNF552 (zinc finger protein 552)
- TARS2 (threonyl-tRNA synthetase 2, mitochondrial)
- IFT46 (intraflagellar transport 46)
- CHMP7 (charged multivesicular body protein 7)
- SERPINB8 (serpin family B member 8)
- MEPCE (methylphosphate capping enzyme)
- TMEM268 (transmembrane protein 268)
- PPM1H (protein phosphatase, Mg2+/Mn2+ dependent 1H)
- JMJD4 (jumonji domain containing 4)
- PELI1 (pellino E3 ubiquitin protein ligase 1)
- PLK2 (polo like kinase 2)
- RPL23AP32 (ribosomal protein L23a pseudogene 32)
- RPGR (retinitis pigmentosa GTPase regulator)
- FSTL3 (follistatin like 3)
- ZNF586 (zinc finger protein 586)
- TSPAN12 (tetraspanin 12)
- PALMD (palmdelphin)
- ADAMTS1 (ADAM metallopeptidase with thrombospondin type 1 motif 1)
- SLC35A5 (solute carrier family 35 member A5)
- TNFRSF11A (TNF receptor superfamily member 11a)
- TTC17 (tetratricopeptide repeat domain 17)
- GPR87 (G protein-coupled receptor 87)
- RASSF2 (Ras association domain family member 2)
- MSL1 (MSL complex subunit 1)
- DAAM1 (dishevelled associated activator of morphogenesis 1)
- ARID5B (AT-rich interaction domain 5B)
- SLC35A1 (solute carrier family 35 member A1)
- ING3 (inhibitor of growth family member 3)
- TBX3 (T-box transcription factor 3)
- ISOC1 (isochorismatase domain containing 1)
- RBM38 (RNA binding motif protein 38)
- NR3C2 (nuclear receptor subfamily 3 group C member 2)
- LPAR6 (lysophosphatidic acid receptor 6)
- ZNF33B (zinc finger protein 33B)
- ANKFY1 (ankyrin repeat and FYVE domain containing 1)
- DCAF16 (DDB1 and CUL4 associated factor 16)
- HPSE (heparanase)
- TUBA3C (tubulin alpha 3c)
- DENND2B (DENN domain containing 2B)
- MAST3 (microtubule associated serine/threonine kinase 3)
- CXCL1 (C-X-C motif chemokine ligand 1)
- C1orf115 (chromosome 1 open reading frame 115)
- ZBTB10 (zinc finger and BTB domain containing 10)
- SLC17A5 (solute carrier family 17 member 5)
- TTLL7 (tubulin tyrosine ligase like 7)
- LOC730101 (uncharacterized LOC730101)
- IL1B (interleukin 1 beta)
- PARP16 (poly(ADP-ribose) polymerase family member 16)

Set: apigenin-4578
